Organism: Homo sapiens
Source: Enrichr library LINCS L1000 Chem Pert
Set type: genes differentially expressed after treatment with a drug or compound
Resource: https://clue.io/

Up-regulated or higher (37):
- ACO2 (aconitase 2)
- ACTL7A (actin like 7A)
- ADCY2 (adenylate cyclase 2)
- ADD3 (adducin 3)
- ADH5 (alcohol dehydrogenase 5 (class III), chi polypeptide)
- AOX1 (aldehyde oxidase 1)
- APOE (apolipoprotein E)
- ARHGAP22 (Rho GTPase activating protein 22)
- ASCL1 (achaete-scute family bHLH transcription factor 1)
- ASRGL1 (asparaginase and isoaspartyl peptidase 1)
- ATP6V0C (ATPase H+ transporting V0 subunit c)
- ATP6V0E1 (ATPase H+ transporting V0 subunit e1)
- ATXN1 (ataxin 1)
- BBIP1 (BBSome interacting protein 1)
- CAP2 (cyclase associated actin cytoskeleton regulatory protein 2)
- CBLB (Cbl proto-oncogene B)
- CLCNKB (chloride voltage-gated channel Kb)
- CMAS (cytidine monophosphate N-acetylneuraminic acid synthetase)
- CYP2A7P1 (cytochrome P450 family 2 subfamily A member 7 pseudogene 1)
- DECR2 (2,4-dienoyl-CoA reductase 2)
- DKFZP434A062 (uncharacterized LOC26102)
- DUSP22 (dual specificity phosphatase 22)
- GNL3L (G protein nucleolar 3 like)
- HNRNPD (heterogeneous nuclear ribonucleoprotein D)
- IRS4 (insulin receptor substrate 4)
- KLHL35 (kelch like family member 35)
- L1CAM (L1 cell adhesion molecule)
- MARS1 (methionyl-tRNA synthetase 1)
- MSX1 (msh homeobox 1)
- NRP1 (neuropilin 1)
- PROS1 (protein S)
- PTPRC (protein tyrosine phosphatase receptor type C)
- SNCA (synuclein alpha)
- STK10 (serine/threonine kinase 10)
- TRIM13 (tripartite motif containing 13)
- USP14 (ubiquitin specific peptidase 14)
- ZKSCAN4 (zinc finger with KRAB and SCAN domains 4)

Down-regulated or lower (40):
ACTB, CYP2C9, CDC16, NUP210, KCNJ13, GPATCH3, DEGS1, CD86, CYP51A1, ADSS2, OXCT1, TFDP1, P2RY13, CES3, GFI1B, TIMM17B, ATP5MJ, LAGE3, DCAKD, GRK3, ADAM5, ATP6V1D, PEX11A, DDX19A, DDOST,
CENPA, BCAR3, BCAT1, AGRN, PAFAH1B1, ARL1, HUS1, ATP2A3, MOG, KARS1, DDR1, PAFAH1B3, STAT5B, RNMT, ATP6V0A1

Gene list: CPC013 MCF7 24H-BRD-K96274284-10.0
